CPC006 HT115 6H-BRD-K59962020-10.0
Homo sapiens, Enrichr library LINCS L1000 Chem Pert

Set type: genes differentially expressed after treatment with a drug or compound
Resource: https://clue.io/

Up-regulated or higher (122):
- AASS (aminoadipate-semialdehyde synthase)
- ABCA5 (ATP binding cassette subfamily A member 5)
- ABCA6 (ATP binding cassette subfamily A member 6)
- ACTG1 (actin gamma 1)
- ADAM23 (ADAM metallopeptidase domain 23)
- ADCY2 (adenylate cyclase 2)
- ADCYAP1 (adenylate cyclase activating polypeptide 1)
- ADH5 (alcohol dehydrogenase 5 (class III), chi polypeptide)
- AKR1B1 (aldo-keto reductase family 1 member B)
- AMACR (alpha-methylacyl-CoA racemase)
- AMDHD2 (amidohydrolase domain containing 2)
- ANKRA2 (ankyrin repeat family A member 2)
- AP2S1 (adaptor related protein complex 2 subunit sigma 1)
- APEH (acylaminoacyl-peptide hydrolase)
- AQP1 (aquaporin 1 (Colton blood group))
- ARHGAP28 (Rho GTPase activating protein 28)
- ARHGAP33 (Rho GTPase activating protein 33)
- ARHGAP35 (Rho GTPase activating protein 35)
- ARHGEF3 (Rho guanine nucleotide exchange factor 3)
- ARID5B (AT-rich interaction domain 5B)
- ASB4 (ankyrin repeat and SOCS box containing 4)
- ASMT (acetylserotonin O-methyltransferase)
- ASRGL1 (asparaginase and isoaspartyl peptidase 1)
- ATG9A (autophagy related 9A)
- ATP11A (ATPase phospholipid transporting 11A)
- ATP2B1 (ATPase plasma membrane Ca2+ transporting 1)
- ATP5PD (ATP synthase peripheral stalk subunit d)
- ATXN10 (ataxin 10)
- ATXN7L1 (ataxin 7 like 1)
- BAHCC1 (BAH domain and coiled-coil containing 1)
- BAP1 (BRCA1 associated deubiquitinase 1)
- BHLHE40 (basic helix-loop-helix family member e40)
- BNC2 (basonuclin zinc finger protein 2)
- BTBD2 (BTB domain containing 2)
- C6orf47 (chromosome 6 open reading frame 47)
- CAPG (capping actin protein, gelsolin like)
- CARMIL1 (capping protein regulator and myosin 1 linker 1)
- CASP6 (caspase 6)
- CBLB (Cbl proto-oncogene B)
- CCDC106 (coiled-coil domain containing 106)
- CCHCR1 (coiled-coil alpha-helical rod protein 1)
- CCL25 (C-C motif chemokine ligand 25)
- CCR9 (C-C motif chemokine receptor 9)
- CDC40 (cell division cycle 40)
- CDH3 (cadherin 3)
- CDHR1 (cadherin related family member 1)
- CDK1 (cyclin dependent kinase 1)
- CENPS (centromere protein S)
- CEP76 (centrosomal protein 76)
- CHKB (choline kinase beta)
- CLDN18 (claudin 18)
- CLDN7 (claudin 7)
- COL8A2 (collagen type VIII alpha 2 chain)
- COPE (coat protein complex I subunit epsilon)
- COQ8A (coenzyme Q8A)
- CPD (carboxypeptidase D)
- CRB1 (crumbs cell polarity complex component 1)
- CREB1 (cAMP responsive element binding protein 1)
- CREB3L1 (cAMP responsive element binding protein 3 like 1)
- CROCC (ciliary rootlet coiled-coil, rootletin)
- CTNNAL1 (catenin alpha like 1)
- CYP3A7 (cytochrome P450 family 3 subfamily A member 7)
- DCAF10 (DDB1 and CUL4 associated factor 10)
- DCAF6 (DDB1 and CUL4 associated factor 6)
- DKK3 (dickkopf Wnt signaling pathway inhibitor 3)
- DNAH9 (dynein axonemal heavy chain 9)
- DYNC2LI1 (dynein cytoplasmic 2 light intermediate chain 1)
- EMC7 (ER membrane protein complex subunit 7)
- EN1 (engrailed homeobox 1)
- ENDOU (endonuclease, poly(U) specific)
- EPOR (erythropoietin receptor)
- ERLIN1 (ER lipid raft associated 1)
- ESR1 (estrogen receptor 1)
- FAIM (Fas apoptotic inhibitory molecule)
- FBXL12 (F-box and leucine rich repeat protein 12)
- FFAR2 (free fatty acid receptor 2)
- FZD3 (frizzled class receptor 3)
- GAA (alpha glucosidase)
- GABRB3 (gamma-aminobutyric acid type A receptor subunit beta3)
- GPR22 (G protein-coupled receptor 22)
- GRID2 (glutamate ionotropic receptor delta type subunit 2)
- GYS1 (glycogen synthase 1)
- HEMK1 (HemK methyltransferase 1, mitochondrial release factors N(5)-glutamine)
- HLF (HLF transcription factor, PAR bZIP family member)
- HNF4G (hepatocyte nuclear factor 4 gamma)
- HNRNPM (heterogeneous nuclear ribonucleoprotein M)
- HRC (histidine rich calcium binding protein)
- IGFBP1 (insulin like growth factor binding protein 1)
- INF2 (inverted formin 2)
- IRF1 (interferon regulatory factor 1)
- JPT2 (Jupiter microtubule associated homolog 2)
- KCNF1 (potassium voltage-gated channel modifier subfamily F member 1)
- KIF5C (kinesin family member 5C)
- LEPR (leptin receptor)
- MNAT1 (MNAT1 component of CDK activating kinase)
- MVB12B (multivesicular body subunit 12B)
- NCAPD2 (non-SMC condensin I complex subunit D2)
- NOS3 (nitric oxide synthase 3)
- NOSIP (nitric oxide synthase interacting protein)
- NPHP4 (nephrocystin 4)
- OGFRL1 (opioid growth factor receptor like 1)
- PAX4 (paired box 4)
- PHKB (phosphorylase kinase regulatory subunit beta)
- PLCE1 (phospholipase C epsilon 1)
- PPP2R5A (protein phosphatase 2 regulatory subunit B'alpha)
- PRDM16 (PR/SET domain 16)
- RAP1GAP (RAP1 GTPase activating protein)
- REEP5 (receptor accessory protein 5)
- REG1CP (regenerating family member 1 gamma, pseudogene)
- SH3BP5 (SH3 domain binding protein 5)
- SLC27A3 (solute carrier family 27 member 3)
- SNCA (synuclein alpha)
- SORBS3 (sorbin and SH3 domain containing 3)
- SPEN (spen family transcriptional repressor)
- SYK (spleen associated tyrosine kinase)
- TBC1D1 (TBC1 domain family member 1)
- TCERG1 (transcription elongation regulator 1)
- TMEM97 (transmembrane protein 97)
- TRIM13 (tripartite motif containing 13)
- UBE2C (ubiquitin conjugating enzyme E2 C)
- UBQLN2 (ubiquilin 2)
- VAV3 (vav guanine nucleotide exchange factor 3)

Down-regulated or lower (54):
ABCC6 ABCC8 ACTR5 ADK AGGF1 AGXT AICDA ANKRD36BP2 AOAH ARHGDIB ASB8 BABAM2 BAD BCAR3 BTN2A1 C2orf68 CCDC81 CCL22 CD7 CDKN1A CHODL CLIP1 CLOCK CMPK1 COPB2
COX7C CPNE3 CTTN DAG1 DDX19A DDX27 DHRS2 EED ELP5 ERG28 FLJ11292 HBS1L HNRNPL HSPH1 KANSL1L KDM6A KLHL26 LPGAT1 MELK NSDHL PRAMEF11 PTPRCAP RBCK1 RETREG2 SASH3
SCRN1 TFDP1 TGM2 TLE1
